Organism: Homo sapiens
Source: Enrichr library L1000 Kinase and GPCR Perturbations
Set type: genes differentially expressed after knockdown, knockout, mutation or overexpression of the named gene
Resource: https://clue.io/

Up-regulated or higher (300):
ABHD6, ABL2, ACBD3, ADAM18, ADAM22, ADAM5, ADARB2, AHI1, AMBRA1, AP4E1, ARF1, ARHGEF16, ARID4B, ARR3, ASNSD1, ASTN2, AVPR1A, AZGP1, AZGP1P1, B3GALT5, BTBD7, BTRC, CADM3, CALML4, CASP10,
CATSPERZ, CBX2, CCDC57, CCIN, CCL2, CDK17, CERK, CFAP46, CFAP74, CHERP, CHODL, CHRNB3, CLDN18, CLXN, CMKLR1, CNOT2, CNOT4, CRB1, CRHR2, CROCC, CTNNA3, CYP2U1, DELEC1, DIAPH2-AS1, DRP2,
E2F2, EEA1, EEF1B2, EIF3M, ELF4, ENTREP2, EPS15L1, ESR2, FEM1B, FGF2, FLJ11292, FN3K, FOXI1, FOXJ3, FRMD8, FRMPD4, FSCN2, G6PC2, GABRA2, GAD2, GAPDH, GLP1R, GMEB2, GNL2, GOLGA8G,
GPER1, GPR50, GPR52, GRIA3, GRIN2A, GRIN2B, GRM4, H2AC15, H4C7, HAS1, HBB, HBE1, HCRT, HES2, HKDC1, HOXD9, HP, HS3ST3B1, HTR1E, HTR3B, HTR4, HTT, HYAL4, IFNA10, IFT25,
IRX4, KAT6A, KCNA2, KCNAB1, KCNB1, KCND3, KCNE2, KCNJ9, KCNK15, KCNQ3, KIF5A, KLF8, LATS1, LCOR, LHCGR, LINC01558, LOC100287483, LOC100505870, LOC155060, LOC157562, LOC51145, LOC647070, LONRF3, LYPLA2P1, MAGOH2P,
MAMLD1, MAP1A, MAP3K3, MAP3K4, MAPK10, MAPK11, MAPKAPK5-AS1, MAPT, MARCHF7, MAS1, MBD1, MC5R, MDFIC, MED31, MICALL1, MIER2, MIF, MOB3B, MOK, MRPL52, MRTFA, MTMR8, MUS81, MYL9, MYLK,
N4BP1, NAG18, NCLN, NDUFA5, NEUROG2, NGB, NOS1, NOTCH1, NOX3, NPAS2, NSA2, NTN1, NTRK3, OAZ1, OCLM, OPRK1, OR1A1, OR1A2, OR1E1, OR2B2, OR2S2, PAFAH2, PAPOLB, PAX7, PCDH17,
PCNX2, PDCD1, PDE4C, PEX16, PGF, PHEX, PKD2L2, PKNOX2, PLA2G2F, PLA2R1, PMFBP1, PMS2P4, POM121L2, PPP4R4, PPWD1, PRDM9, PRKAG2, PRKCQ, PSME3IP1, PTPN21, PTPRG, R3HCC1L, RALGPS1, RBBP4, RBMS3,
RBMXL2, RBP4, RCE1, RCVRN, RFX1, RGSL1, RNF126, RNF167, ROR2, RPL10L, RPL7, RPLP1, RPS14P3, RPS2P45, RPS9, RRAD, RRAGB, RRP8, RUNX2, RXFP3, RYR2, S100A3, SCAND2P, SCN8A, SEC14L4,
SEC16A, SH2D3C, SLC12A4, SLC49A3, SLC7A11, SLCO1C1, SMG7-AS1, SMIM7, SMPX, SOCS6, SOCS7, SPR, SRGAP3, SSR1, STAB2, STAM2, STX1A, STX2, SUB1, SYNGR4, SYT12, TBCA, TBX5, TCL6, TDRD3,
TEC, TECTA, TEX12, TEX15, TGIF2, THPO, TLL2, TMEM74B, TNK1, TPD52L2, TPO, TRHR, TRIL, TRPC3, TSBP1, TTC4, TUB, TUBG1, TULP2, UBC, UFSP2, USH2A, USP7, VIPR2, VPS16,
VPS50, VPS53, WDR25, WNT6, WRNIP1, XYLB, YWHAH-AS1, ZC3H3, ZFP64, ZMYM4, ZNF112, ZNF132, ZNF212, ZNF225, ZNF236, ZNF263, ZNF35, ZNF355P, ZNF440, ZNF460, ZNF467, ZNF471, ZNF549, ZNF696, ZNF780B

Down-regulated or lower (300):
ABCC6, ACAD10, ACKR2, ACTR10, ADAM30, ADAMTS13, ADAMTS7, ADAMTSL2, AGFG2, AHCYL1, AKAP10, ALOX12B, AMACR, ANGPTL2, ANKMY1, ANKRD28, ANXA7, AP3B2, AP5Z1, APBB1, APC2, ARSD, AVP, BORCS6, BTBD2,
C11orf24, C13ORF41, C6orf15, C8orf44, CA5B, CAMTA1, CBR1, CCDC33, CCDC85B, CCT8, CCZ1, CDKN2A-AS1, CDKN2D, CEACAM3, CEMP1, CEND1, CFLAR, CHD8, CHRNA10, CIAO1, CLDN11, CLN8, CLTC, COPA, COX11,
CPN1, CRHR1, CRYBB2P1, CRYGB, CRYGC, CSDE1, CSF1, CUL4B, CXCR2, CYP2A13, CYTH3, DCUN1D4, DDX43, DENND2D, DIO3, DNM1, DPF1, DSG2, DZIP3, E2F4, ECE2, EEF2, ERO1A, EVPL, EWSR1,
EXOC6B, F12, F2, FABP2, FAM153A, FAM66D, FBXW10B, FMNL1, FNDC8, FOSL1, FOXD2, GABRA6, GALR1, GART, GDAP1L1, GET1, GHSR, GJB1, GJC2, GMEB1, GNA11, GNAS, GP9, GPR3, GPR37L1,
GPR45, GPX5, GRIP1, GRK1, GRM1, GSN-AS1, GTF3C5, H2BC13, H6PD, HACD1, HCG9, HDC, HFE, HMGB1, HMGCS1, HMX1, HNRNPA2B1, HOXB1, HTR1D, HTR6, IARS2, IBTK, IFNA16, IFNA2, IFNW1,
INPP5J, IQCC, IQSEC2, ITGB5, JPT2, KAT8, KCNJ5, KCNK7, KIR2DL3, KIR3DX1, KLHDC2, KLHL23, KLRG1, KRTAP1-3, KSR1, LHX5, LIG3, LIMD1, LINC00474, LINC00652, LINC01565, LINC02249, LMO1, LOXL2, LPA,
LPAR2, LRRC23, MAP6D1, MAPRE2, MC2R, MCF2L-AS1, MCMBP, MDH1, MEIS3P1, MEN1, MOS, MOSPD2, MPL, MTHFR, MTMR4, MTOR, MVD, MVK, MYCNOS, N4BP3, NAA11, NAGLU, NCKIPSD, NCOR1, NENF,
NEUROG1, NHLH1, NOL11, NOS2, NR2F6, NRAS, NRL, NSUN7, NT5DC2, NT5M, NUDT7, OCEL1, OR1G1, OR3A3, OR5I1, OR7E36P, OSGEPL1, PACC1, PARD6B, PATZ1, PCDHGB5, PDE6G, PEX10, PHF10, PKDREJ,
PKLR, POFUT2, POLG2, POLR2C, PRDM8, PRMT2, PRR3, PSEN1, PSG9, PSME1, PTPN12, PTPRJ, PUF60, RAD54L2, RC3H2, RECQL5, RFX3, RGL2, RGN, RNF11, RNF34, ROPN1B, RPIA, RPL19, RPL8,
RPS15, RPS18, RSPH14, RSU1, S1PR2, SAMD4A, SCFD1, SEPTIN8, SH3GL1, SH3TC2, SIK2, SIRT5, SLC18A1, SLC24A2, SLC25A6, SLC26A6, SLC2A4, SLC37A4, SLC5A4, SLC6A2, SLC9D1, SMYD5, SOWAHC, SPAG7, SPAG9,
SPTLC3, SQSTM1, SRF, STMN1, STRN4, SYDE1, SYNGR1, TAS2R8, TBC1D1, TBC1D13, TBKBP1, TCEA1, TEAD1, TEX261, TFDP3, TFR2, TIMM9, TLE6, TLK1, TMCO6, TMEM50A, TMEM94, TMUB2, TOR1A, TP53TG5,
TPSD1, TRAV8-3, TRDMT1, TRGV5, TRPC4AP, TRPV5, TSC2, TTC22, TTC33, UBXN7, UNC45A, URB1, USP32, USP49, VENTXP1, VPS28, WDR4, WDR45, YIF1B, YME1L1, ZCCHC4, ZFTA, ZNF235, ZNF76, ZSWIM8

Gene list: GSK3B knockdown 96h MCF7
